Gene set: AE-32-DP61_1uM
Species: Homo sapiens
Database: Harmonizome dataset NIBR DRUG-seq U2OS MoA Box Gene Expression Profiles
Description: Dose=1uM, Cpi-203, BRD4 gene inhibitor targeting BRD4 (Novartis, 71291068)
Link: https://pubchem.ncbi.nlm.nih.gov/compound/71291068
Set type: drug perturbation
Association: gene-drug perturbation associations by differential expression of gene following drug perturbation
Measurement: gene expression by RNA-seq

Increased expression (226):
MT2A, MT1E, TIMP1, DHRS2, RPL12, DCXR, SLC25A21, LOC112694756, TUBB4B, CCDC85B, NBEAL1, MT1X, TPT1, CLPTM1L, GPX4, IL18, PRDX1, LAGE3, MT1H, MCRIP1, RPL28, SDC4, HMGA1, SLC6A8, CALM1,
EEF1D, RPLP1, RPL36, GAPDH, RNASEH2C, PNPLA2, HSP90AA1, S100A10, RPL4, RPS28, UBB, SELENOM, PDLIM4, TNFRSF12A, POLR2L, ANXA2, AAMDC, MFSD2B, CNFN, RPS18, FTL, RPL13A, RPL19, MYL12A, NAA38,
RHOF, PSMD12, RPL5, RPS8, ASMTL, IMPDH2, SERTAD1, TMSB10, PTMS, ADI1, RPS10, HPCAL1, METRNL, CKB, MRPL13, EIF4A3, EGFL7, MKNK2, TRIM28, HEXIM1, TSTD1, CARHSP1, PPDPF, SNRNP25, CCN2,
SQSTM1, JUND, TIMP3, NDUFV3, EIF4EBP2, EIF1, APLP2, LRWD1, VIM, AKR7A2, TPI1, HBEGF, LDHA, ANAPC16, SLC25A5, RPL15, RGS10, CRTAC1, RPS26, MYL12B, ALDH3A2, MPG, CCS, CHLSN, EEF1A1,
ELOB, GALR3, TNFSF9, COX6A1, PIM3, NNMT, RPL7A, STUB1, RPL23, TXNDC17, MAP1LC3B, RPL36AL, SOD1, FAM177A1, BCL2L12, CSRP1, CCNI, TXNL4A, CLU, ACAA1, TUBB6, M6PR, PPP3CA, COTL1, HMOX2,
PGK1, PLEC, NANS, BOLA2B, SNRPD2, HSPA8, JPT1, YBX3, NAXE, KHDRBS3, TUBB2B, ANAPC11, HYAL2, RPL18, SELENOO, RPL35, BNIP3, UBL5, TAF10, WIPI2, FLNC, RNF138, CD70, SKI, NDUFV2,
POLE4, DYNLRB1, TECR, PEX39, SMIM10L1, VCP, UFD1, DYNLL2, GSN, VGF, PSMD2, LGALS3, GLRX, DGAT1, THEM6, TUBB2A, TARDBP, TAX1BP3, FTH1, FOS, GNB1L, UQCRH, PNMA1, CBR1, MAPK8IP1,
PIGH, NUDT15, RPL35A, XAGE1A, IER2, CDIPT, NOP56, CHCHD7, ASL, CPNE1, KHNYN, PABPC1, SCAND1, METRN, MPC2, RPS2, ANAPC5, PDE6D, IDH2, SOD2, RACK1, ROPN1L, PSMD3, PDLIM7, GDF11,
ADCK5, UQCRC1, HAGH, TXNRD1, POLR2H, FAM76A, RPS15, MAP1LC3B2, APRT, SRXN1, CALM3, TGFB1, GGN, LRRC73, PGRMC1, HEBP1, CHMP1B, UXT, FBXW5, RPS27, GCAT, RPL9, RETREG3, OCEL1, RSL24D1,
VTI1B

Decreased expression (446):
TRIP6, CRYAB, SERPINH1, KCNN4, PDLIM1, EDN2, ID3, TSPO, KRT75, AP1M2, ID1, KLK6, DTYMK, SYTL1, LSM7, MFAP2, CXCL14, APOBEC3B, NUPR1, HAPLN1, SYTL3, PLPP2, KRT15, TGFB1I1, EIF6,
S100A2, TPM1, CAV1, PEF1, DMKN, TIMCC, PCLO, HDGF, COMTD1, TGFBI, MRPL30, COMT, TRPM2, AP1S1, UNC13D, COL1A1, PLAC8, CCDC80, SDC1, SYNGR1, HOMER3, PCOLCE, KCNMA1, MINDY4, TMEM45A,
DIPK1B, PHF19, LYPD1, PLK2, CLPP, CTSC, TNNI3, STOML2, CDK4, VAMP8, SUGCT, TNNT1, ANP32B, MAB21L4, SERPINB6, RPS19BP1, MKS1, SSC4D, KRT7, POMZP3, FHL2, PRC1, TUBB, CUEDC2, TXNRD2,
SUN3, TMEM200C, CUTA, COMMD4, GTF3C6, ACTG1, TGM2, UQCR10, ACOT2, KCTD15, IL7R, NT5C, HIRIP3, FIBCD1, TSPAN4, DCTN2, QPRT, GSTM4, DNPH1, NECTIN4, OCIAD2, SLC7A8, KRTAP2-3, CHD3, IFI27L2,
MBOAT7, IFRD2, MCM5, BAIAP2L1, KRT80, BIRC5, HSPB1, PLP2, HOXC11, SCARA3, FZD2, C19orf33, PDPN, LSR, FKBP9, LY6K, MED24, CCL26, NDUFS2, HPS4, MOB3B, ACKR3, UBE2C, CCDC9B, MISP,
CMTM3, MCM3, MRPS18B, CNN1, AMIGO2, OLFML3, PARP2, TRIB3, COL16A1, ANXA8L1, TNS3, LAMTOR4, BABAM2, TAGLN, HRCT1, PPT1, ACOT1, ANXA11, KCTD14, NECTIN2, VPS28, PDGFC, CDC42EP3, S100A3, PHGDH,
SPTB, GPC1, RBM14-RBM4, NME6, ZNF467, MYL2, FXYD5, NDUFAF8, CC2D2A, C11orf68, CDA, EMP3, RUNX2, LTBR, LMCD1, HAX1, PTPRF, FCGRT, TIMM13, IGFBP5, CUX1, THY1, ATP5MC1, APOBEC3C, ZNF32,
TMPRSS4, GDF15, SMG9, CYB561, TGM1, FBLN1, CFAP58, WNT11, PRR5L, MEX3A, SSRP1, MRPS7, PLPP4, SUV39H1, NEK6, ANXA3, GLS2, IDH3B, MZT2A, SHOC1, COMMD9, DTX3, SPNS1, VPS35L, CNN2,
LETM2, ITGB5, MTLN, ZNF404, FBLIM1, ANO2, MANBAL, SIRPA, IRAK1, PTPRA, CCDC167, COLGALT1, MMP2, GKN1, IL32, PAFAH1B3, MRPL23, RHBDD3, ECH1, RCC1L, UPP1, MLLT6, DDX41, PCIF1, STMN1,
AGTRAP, CCDC102A, DEPP1, MMP24, NTHL1, LSM4, NUDT2, LONP1, WFDC3, TRIM16, MRPS11, FES, GPRC5A, FANCD2, COA3, ADGRE5, MTCH1, CRADD, TNNT2, PMF1-BGLAP, ADAMTS6, NCF2, TRIP10, HSPB2, PPIL1,
EEF1A2, ARHGEF40, TTF2, ADGRG1, GAR1, FLOT1, ADORA2B, FOXS1, MSANTD3, C1orf122, TUBA4A, SPARC, TOMM40L, STRA6, FRMD6, ZCCHC3, MCM7, MTHFD1L, APOLD1, AK5, C12orf57, MED6, FXYD6-FXYD2, ZNF395, POLA2,
AOX1, CENPO, NF2, TPX2, PDLIM2, IFITM2, HR, RASA4B, RPN1, PYCR1, BEX3, PHF5A, COMMD7, MAGEA8, MTHFD1, FOLR2, CD99, HMX2, TRIM22, CENPM, F2R, TLE5, TCOF1, SYDE1, PLAUR,
GPR87, SHMT2, SAFB, ST6GALNAC5, BCAR1, ITPA, NES, RGL2, STX10, LMAN2, EBI3, LAMB3, MDK, C1orf159, GATB, CREB3L1, LCTL, LCK, MED12, FHOD1, PDK2, BABAM1, PHETA2, C1QTNF2, CRABP2,
DCBLD1, B4GALNT4, ABCB9, PPP1R13L, HSPBP1, NUP62, JADE2, DDX54, SLC7A11, TMEM9, PLEK2, FAM171A1, HNRNPD, COL8A1, EIF4EBP1, KDELR1, TMUB2, UFC1, MVB12A, URGCP-MRPS24, TMEM109, UGP2, UBAP2L, PPP1R18, SLC12A7,
KRT33B, DPYSL3, UROD, PCBD1, SCO2, RELL2, RNASEH2B, EXOC3, CDCA3, PLAU, SMPD4, SENP1, EFNA1, S100PBP, C3orf18, PTOV1, ERG28, SNRPC, NEDD8, LSM5, CALB2, GSTO2, CLIC1, ALPL, LIMCH1,
IRS1, FUCA2, ARL2, KCNH2, PLEKHJ1, IGFBP6, PDGFRB, C5orf46, NCAPG, CPSF4, UBL4A, NTPCR, CRMP1, CAPNS1, RBMS2, CENPF, PACSIN3, RIN2, RECQL5, PSMD8, HEXA, PDE4A, BATF3, DHX30, ZXDB,
ALKBH4, TUBA1B, PXMP2, SEMA3B, MRPS15, CALR, TMEM121, RGS9BP, MAGED1, TMEM219, CNPY3, UQCC1, TUBD1, TTYH1, MN1, MED16, LIF, SERTAD4, ZNF749, LAYN, IFITM3, MOV10, PEMT, DAXX, DIS3L,
EPB41L3, CSTB, CUL4A, MICOS10, NOL12, AIFM2, LIMS2, INTS14, CHCHD5, NDUFA9, IFNGR2, ARHGEF35, FOXF2, GTF3C2, WNT6, TMSB4X, TSPAN17, CRIP2, PRDX2, ARHGEF2, P3H4
